Organism: Mus musculus
Source: Enrichr library Ligand Perturbations from GEO
Set type: genes differentially expressed after treatment with a ligand
Resource: http://www.ncbi.nlm.nih.gov/geo/

Up-regulated or higher (247):
Inhca, Iglc3, Sult2a8, Morf4l1-ps1, Coxfa4l3, Acot1, Acot3, Agxt, Ahsg, Akr1c6, Alb, Alcam, Alox5ap, Ang, Apoa1, Apoa5, Apoe, Apof, Apom, Apon, Aqp1, Arg1, Arhgdib, Atf5, AW112010,
B2m, BC052688, BC089597, BC094435, Bgn, Iglv1, C1qa, C1qc, C1s1, C3, C4b, C8a, H2-T11-ps, Cbr1, Cbr3, Cckar, Ccl21a, Ccl8, Cd14, Cd24a, Cd52, Cd5l, Cd74, Cebpa, Cep85,
Ces1c, Ces2a, Ces3b, Cfh, Chil3, Chil4, Clu, Col3a1, Col6a2, Cps1, Crp, Csad, Csf1r, Ctss, Cxcl5, Cyba, Cyp1a2, Cyp2c54, Cyp2c68, Cyp3a11, Cyp4a10, Cyp4a14, Cyp7a1, Cyp8b1, Dcn,
Ddx17, Dmbt1, Dpt, Eef1a1, Efemp1, Ehhadh, Eif4a2, Eif4b, Elovl2, Fabp1, Fcgbp, Fetub, Fga, Fgl1, G0s2, Gabarapl1, Gabrp, Gas6, Rps18-ps6, Gm10335, Gm12191, Gm12481, GM19558, Gm7536, Golm1,
Gsto1, H2-Aa, H2-Ab1, H2-Eb1, Hamp, Hmgcs2, Hp, Hpx, Hsd3b7, Hsp90b1, Hspa1b, Ifitm3, Igfbp1, Igfbp2, Igfbp7, Igha, Ighg1, Ighm, Igkv6-23, Igkv8-30, Igkv9-120, Iglc2, Iigp1, Itih4, Itm2c,
Jchain, Kdelr2, Klhl9, Lcn2, Lgals9, LOC100048884, LOC433053, Ltf, Ly6d, Ly6e, Lyz1, Lyz2, Mat1a, Mgp, Mpeg1, Mrc1, Muc1, Mug3-ps, Mug1, Mup10, Mup3, Mup7, Nat8f2, Neat1, Nfkbia,
Nlrp6, Olfm4, Onecut2, Pah, Pamr1, Paqr9, Pdcd4, Pdzk1ip1, Pglyrp1, Pigr, Plac8, Plet1, Plg, Plpp3, Pltp, Pon1, Postn, Prdx1, Prelp, Prom1, Psap, Ptma, Pzp2, Rbp1, Retnla,
Rgn, Rnase4, Rnf128, Rpl10, Rpl21, Rpl22, Rpl23a, Rpl26, Rpl27a, Rpl28, Rpl3, Rpl31-ps17, Rpl34, Rpl35a, Rpl39, Rpl41, Rpl5, Rpl9, Rplp1, Rplp2, Rps11, Rps16-ps2, Rps18, Rps21, Rps23,
Rps24, Rps27rt, Rps28, Rps29, Rps3a1, Rps5, Rps6-ps4, Rps7, Rps9, S100a8, S100a9, S100g, Saa1, Saa2, Saa3, Scpep1, Selenop, Serpina1c, Serpina3n, Serpinf2, Sftpd, Shisa5, Slc27a2, Spink4, Spp1,
Srgn, Srsf5, Tff2, Tff3, Tgm2, Tmem176a, Tmem176b, Tmsb4x, Tnip1, Tpt1, Ttr, Txnip, Tyrobp, Uba52, Ugt2b35, Vkorc1, Vnn1, Vtn, Wfdc21, Xbp1, Ypel3, Zfp36l1

Down-regulated or lower (353):
1200016E24RIK 2200002D01Rik 3930401B19Rik Bkgd Aadac Abcb1a Abcd3 Acaa2 Acad11 Acat2 Acox1 Acsl5 Actg1 Actg2 Actn4 Actr3 Adh1 Adipoq Agpat2 Ahcy Ajuba Akr1a1 Akr1c19 Akr1d1 Aldh1a1
Aldh1a7 Aldh1l1 Aldob Amy1 Angptl3 Anxa13 Anxa2 Anxa3 Apoa2 Apoa4 Apob Apoc1 Apoc2 Apoc3 Apoc4 Aprt Arpc2 Asah1 Asgr1 Aspa Ass1 Atp1a1 Atp5f1a Atp5f1b Atp5mc3
Atp5mk Azgp1 Bmyc Bnip3 C1qbp C9 Calm1 Calm2 Cav1 Ccn2 Ccnd1 Cct2 Cct6a Cdkn1a Cers2 Cfl1 Chpt1 Cidea Cidec Cirbp Cisd1 Cldn7 Cmpk1 Cnbp Cnih1
Cnn1 Col4a1 Coro2a Cox5a Cox5b Cox6b1 Cox6c Cox7a2 Coxfa4 Crip1 Csrp1 Cstb Cyb5b Cyc1 Cycs Cyp2a12 Cyp2a5 Cyp2b13 Cyp2c29 Cyp2c50 Cyp2c65 Cyp2d10 Cyp2d26 Cyp2d9 Cyp2f2
Cyp3a25 Cyp51 Cystm1 Dbi Ddt Degs2 Dgat2 Dmgdh Dstn Dusp1 E430024C06RIK Echs1 Eci2 Efhd2 Egln2 Egr1 Eif1 Eif4a1 Eif5a Emd Eno1b Enpep Ephx1 Etfa Ezr
F3 Fabp4 Fasn Fbp1 Fdps Fkbp5 Fmo5 Fos Fth1 Ftl1 Gapdh Gc Gchfr Gclc Gcsh Glrx5 Glud1 Gm10221 Gm10269 Taf9-ps Gm13363 Gm14226 Gm16374 Gm3579 Gm4076
Gm5526 Gm8225 Gm9790 Gnmt Gpt2 Gpx1 Gpx4 Gsta1 Gsta2 Gsta3 Gsta4 Gstm1 Gstm2 Gstm3 Gstt1 Gstt3 Gstz1 H19 H2-Q10 Hadh Hamp2 Hba-a1 Hbb-b1 Herpud1 Hmgcs1
Hmgn1 Hmgn2-ps1 Hnrnpa3 Hnrnpab Hprt1 Hsd17b10 Hsd17b12 Hspb1 Idh1 Idi1 Ifrd1 Inmt Insig1 Insig2 Iscu Khk Krt18 Krt19 Krt7 Krt8 Lad1 Lamp1 Ldha Leap2 Lgals1
Lgals2 LOC100504348 LOC630855 Lpl Lrg1 Lrrc59 Man2a1 Mboat1 Mcm2 Mdh2 Me1 Mfsd2a Mgam Mgst3 Mmp7 Mpc1 Mpzl2 Msmo1 Msra Mt1 Mt2 MARC2 Muc17 Myc Myl12a
Myl6 Myl9 Ndufa8 Ndufb6 Ndufb7 Ndufs3 Ndufv2 Nipsnap1 Nme2 Nop58 Ca2 Orm1 P4hb Pacsin2 Pcbd1 Pcna Pdcd6 Pebp1 Pex11a Pfn1 Pgam1 Pgk1 Pgrmc1 Gpi1 Plin2
Plin4 Polr2l Ppa1 Ppia Ppp1cc Ppp1r3b Prdx3 Prxl2a Psmb4 Psmb5 Psmb7 Psmd14 Ptgr1 Pygl Qdpr Raet1a Rbm3 Reep6 Retreg1 Retsat Rheb Rida Rnf149 Rpl17-ps10 Rpl32
Rpl38 Rpl4 Rpl8 Rps19 Rps27l Rps4l Rrm2 S100a10 S100a6 Sar1b Scd1 Scd2 Scnn1a Sdhb Selenbp1 Serpina3m Serpinb1a Serpinb6a Serpinb6b Sfxn1 Sgk1 Slc10a1 Slc25a10 Slc25a24 Slc25a47
Slc25a5 Slc27a5 Slc2a2 Slc35g1 Slc37a4 Slc38a4 Slc4a4 Slco2a1 Snx7 Sord Sqle St3gal4 St3gal5 Stard10 Stard4 Suclg2 Sult1c2 Sult1e1 Sult2a2 Tagln Tbcb Tcp1 Tdo2 Thrsp Timm23
Tkfc Tkt Tmbim6 Tmem41a Tnfrsf12a Tomm20 Tpm1 Tpm4 Tstd1 Ttc36 Ttpa Tuba1b Tubb2a Ube2d3 Ugp2 Ugt2a3 Ugt2b34 Ugt2b36 Ugt3a2 Uqcr11 Vcp Vdac1 Vdac2 Wfdc2 Ywhaz
Reg1 Zfp36 Zmpste24

Set: leptin_mouse_gallbladder_GDS1509_ligand:278
Study: GDS1509
